Organism: Homo sapiens
Source: Enrichr library LINCS L1000 Chem Pert
Set type: genes differentially expressed after treatment with a drug or compound
Resource: https://clue.io/

Up-regulated or higher (62):
- NOLC1 (nucleolar and coiled-body phosphoprotein 1)
- DPF2 (double PHD fingers 2)
- ZNRF4 (zinc and ring finger 4)
- KRT10 (keratin 10)
- ITGA2B (integrin subunit alpha 2b)
- BMP3 (bone morphogenetic protein 3)
- NR0B2 (nuclear receptor subfamily 0 group B member 2)
- PRNP (prion protein (Kanno blood group))
- CHD5 (chromodomain helicase DNA binding protein 5)
- GJD2 (gap junction protein delta 2)
- ARHGEF10 (Rho guanine nucleotide exchange factor 10)
- AAK1 (AP2 associated kinase 1)
- IL16 (interleukin 16)
- EDA (ectodysplasin A)
- ATP6V0E1 (ATPase H+ transporting V0 subunit e1)
- GPD2 (glycerol-3-phosphate dehydrogenase 2)
- HIGD1B (HIG1 hypoxia inducible domain family member 1B)
- PPFIBP1 (PPFIB scaffold protein 1)
- IL22RA1 (interleukin 22 receptor subunit alpha 1)
- QKI (QKI, KH domain containing RNA binding)
- CAPN10 (calpain 10)
- NR0B1 (nuclear receptor subfamily 0 group B member 1)
- KCNQ2 (potassium voltage-gated channel subfamily Q member 2)
- WASHC3 (WASH complex subunit 3)
- NPM1 (nucleophosmin 1)
- ITGBL1 (integrin subunit beta like 1)
- ZNF33B (zinc finger protein 33B)
- PPFIBP2 (PPFIB scaffold protein 2)
- ERG28 (ergosterol biosynthesis 28 homolog)
- XK (X-linked Kx blood group antigen, Kell and VPS13A binding protein)
- HUNK (hormonally up-regulated Neu-associated kinase)
- CLEC4A (C-type lectin domain family 4 member A)
- LSM14A (LSM14A mRNA processing body assembly factor)
- MSX1 (msh homeobox 1)
- ANO10 (anoctamin 10)
- POLR1HASP (POLR1H antisense, pseudogene)
- AGPAT1 (1-acylglycerol-3-phosphate O-acyltransferase 1)
- DNTTIP2 (deoxynucleotidyltransferase terminal interacting protein 2)
- PPIA (peptidylprolyl isomerase A)
- TFDP1 (transcription factor Dp-1)
- KLHL20 (kelch like family member 20)
- PLEKHH3 (pleckstrin homology, MyTH4 and FERM domain containing H3)
- GPC1 (glypican 1)
- PLPBP (pyridoxal phosphate binding protein)
- EIF4B (eukaryotic translation initiation factor 4B)
- NOTCH1 (notch receptor 1)
- HSPG2 (heparan sulfate proteoglycan 2)
- EHD2 (EH domain containing 2)
- CCT6A (chaperonin containing TCP1 subunit 6A)
- EPS15 (epidermal growth factor receptor pathway substrate 15)
- ADA (adenosine deaminase)
- INHBE (inhibin subunit beta E)
- PKP3 (plakophilin 3)
- SERPINA6 (serpin family A member 6)
- FERMT2 (FERM domain containing kindlin 2)
- NOX4 (NADPH oxidase 4)
- ZP2 (zona pellucida glycoprotein 2)
- USP29 (ubiquitin specific peptidase 29)
- IL13RA1 (interleukin 13 receptor subunit alpha 1)
- HUS1 (HUS1 checkpoint clamp component)
- TRPM3 (transient receptor potential cation channel subfamily M member 3)
- UBR7 (ubiquitin protein ligase E3 component n-recognin 7)

Down-regulated or lower (69):
ABCA2, AIMP2, ALDH3B1, ALX3, AP1M2, APOC4, AQP1, ARID5B, ASF1B, ATP2C1, ATP4A, BBX, BCL7A, BCR, BTBD7, C2, C9, CACNB1, CALM1, CBLB, CCL5, CDC27, CEACAM5, CENPM, CFAP410,
CHI3L1, CHMP1B, CLDN7, CLEC4M, CNPY2, CRLF2, CROCC, CTNNA1, CYP1A1, DDX19A, DKFZP547G183, DNAJC22, DOCK9, DPY19L2P2, DRAM1, DST, DYNC2LI1, DYRK1A, EEF1D, EGFR, EML3, ESRRA, FAM149B1, GABRR2, GHITM,
GJB5, GNA11, HLA-DMA, IGFBP1, IGFBP2, ITM2B, KNOP1, LINC01565, NALF2, NGRN, NOP14-AS1, PDIA6, RSU1, SBSPON, SH3BP5, STAT5B, UBE2J1, UBE3B, WNT6

Gene list: CPC013 HA1E 6H-hy-50877-10.0
